# verapamil-1927

Organism: Homo sapiens
Source: Harmonizome dataset CMAP Signatures of Differentially Expressed Genes for Small Molecules
Set type: small molecule perturbation
Association: gene-small molecule associations by differential expression of gene following small molecule perturbation
Measurement: gene expression by microarray

Increased expression (99):
- SOCS6 (suppressor of cytokine signaling 6)
- SYNCRIP (synaptotagmin binding cytoplasmic RNA interacting protein)
- TFPI (tissue factor pathway inhibitor)
- ZNF468 (zinc finger protein 468)
- SLK (STE20 like kinase)
- STAM2 (signal transducing adaptor molecule 2)
- APOE (apolipoprotein E)
- FUBP3 (far upstream element binding protein 3)
- SUMO1 (small ubiquitin like modifier 1)
- ITM2B (integral membrane protein 2B)
- PPM1B (protein phosphatase, Mg2+/Mn2+ dependent 1B)
- CRTC1 (CREB regulated transcription coactivator 1)
- WDR82 (WD repeat domain 82)
- RHOQ (ras homolog family member Q)
- LGR4 (leucine rich repeat containing G protein-coupled receptor 4)
- PRRC2B (proline rich coiled-coil 2B)
- MACROH2A2 (macroH2A.2 histone)
- USP24 (ubiquitin specific peptidase 24)
- PDGFB (platelet derived growth factor subunit B)
- CUL2 (cullin 2)
- LOC647070
- CCPG1 (cell cycle progression 1)
- TIA1 (TIA1 cytotoxic granule associated RNA binding protein)
- SLC16A1 (solute carrier family 16 member 1)
- FAM149B1 (family with sequence similarity 149 member B1)
- ABHD3 (abhydrolase domain containing 3, phospholipase)
- FDX1 (ferredoxin 1)
- CPQ (carboxypeptidase Q)
- KTN1 (kinectin 1)
- DLAT (dihydrolipoamide S-acetyltransferase)
- RB1 (RB transcriptional corepressor 1)
- MXRA8 (matrix remodeling associated 8)
- KLF5 (KLF transcription factor 5)
- CIDEB (cell death inducing DFFA like effector b)
- SHTN1 (shootin 1)
- EIF4E (eukaryotic translation initiation factor 4E)
- ACAN (aggrecan)
- RPRD2 (regulation of nuclear pre-mRNA domain containing 2)
- RPL37A (ribosomal protein L37a)
- MSH3 (mutS homolog 3)
- TPT1 (tumor protein, translationally-controlled 1)
- ACSL4 (acyl-CoA synthetase long chain family member 4)
- BMP2K (BMP2 inducible kinase)
- PRIM2 (DNA primase subunit 2)
- N4BP2L2 (NEDD4 binding protein 2 like 2)
- RMND5A (required for meiotic nuclear division 5 homolog A)
- PGRMC2 (progesterone receptor membrane component 2)
- ZNF783 (zinc finger protein 783)
- SLC16A7 (solute carrier family 16 member 7)
- MED4 (mediator complex subunit 4)
- STXBP3 (syntaxin binding protein 3)
- YWHAZ (tyrosine 3-monooxygenase/tryptophan 5-monooxygenase activation protein zeta)
- PHLDB1 (pleckstrin homology like domain family B member 1)
- DNAJC13 (DnaJ heat shock protein family (Hsp40) member C13)
- EP300 (EP300 lysine acetyltransferase)
- MECP2 (methyl-CpG binding protein 2)
- RRN3 (RNA polymerase I transcription factor RRN3)
- TXN (thioredoxin)
- AKAP17A (A-kinase anchoring protein 17A)
- PPP2R3A (protein phosphatase 2 regulatory subunit B''alpha)
- MIIP (migration and invasion inhibitory protein)
- PPBP (pro-platelet basic protein)
- CIZ1 (CDKN1A interacting zinc finger protein 1)
- AMBRA1 (autophagy and beclin 1 regulator 1)
- PPP1CB (protein phosphatase 1 catalytic subunit beta)
- RP2 (RP2 activator of ARL3 GTPase)
- RIOK3 (RIO kinase 3)
- NUMB (NUMB endocytic adaptor protein)
- VEZF1 (vascular endothelial zinc finger 1)
- RUSC2 (RUN and SH3 domain containing 2)
- ARSJ (arylsulfatase family member J)
- AKAP9 (A-kinase anchoring protein 9)
- PLPPR2 (phospholipid phosphatase related 2)
- SEC23B (SEC23 homolog B, COPII component)
- EID1 (EP300 interacting inhibitor of differentiation 1)
- CUL4A (cullin 4A)
- UGCG (UDP-glucose ceramide glucosyltransferase)
- ALDH5A1 (aldehyde dehydrogenase 5 family member A1)
- HNRNPUL1 (heterogeneous nuclear ribonucleoprotein U like 1)
- CENPQ (centromere protein Q)
- SEC24D (SEC24 homolog D, COPII component)
- ADK (adenosine kinase)
- TMED7 (transmembrane p24 trafficking protein 7)
- ATP9B (ATPase phospholipid transporting 9B)
- SOAT1 (sterol O-acyltransferase 1)
- ARFGAP3 (ARF GTPase activating protein 3)
- MORC3 (MORC family CW-type zinc finger 3)
- WWP1 (WW domain containing E3 ubiquitin protein ligase 1)
- SLC4A7 (solute carrier family 4 member 7)
- USF2 (upstream transcription factor 2, c-fos interacting)
- BLZF1 (basic leucine zipper nuclear factor 1)
- ATP2B1 (ATPase plasma membrane Ca2+ transporting 1)
- NPIPB15 (nuclear pore complex interacting protein family member B15)
- ZFX (zinc finger protein X-linked)
- DUS2 (dihydrouridine synthase 2)
- CXCL3 (C-X-C motif chemokine ligand 3)
- KRIT1 (KRIT1 ankyrin repeat containing)
- CCP110 (centriolar coiled-coil protein 110)
- NUP160 (nucleoporin 160)

Decreased expression (100):
- ABT1 (activator of basal transcription 1)
- ACVR2B (activin A receptor type 2B)
- ADAM15 (ADAM metallopeptidase domain 15)
- APOO (apolipoprotein O)
- ARHGEF28 (Rho guanine nucleotide exchange factor 28)
- BMAL2 (basic helix-loop-helix ARNT like 2)
- BMS1 (BMS1 ribosome biogenesis factor)
- BSG (basigin (Ok blood group))
- BYSL (bystin like)
- CDK5RAP3 (CDK5 regulatory subunit associated protein 3)
- CEP85 (centrosomal protein 85)
- CHST11 (carbohydrate sulfotransferase 11)
- CLPB (ClpB family mitochondrial disaggregase)
- CMAS (cytidine monophosphate N-acetylneuraminic acid synthetase)
- CRABP2 (cellular retinoic acid binding protein 2)
- CRIP2 (cysteine rich protein 2)
- DDB1 (damage specific DNA binding protein 1)
- DHRS7B (dehydrogenase/reductase 7B)
- DHX8 (DEAH-box helicase 8)
- DNAJC7 (DnaJ heat shock protein family (Hsp40) member C7)
- ECH1 (enoyl-CoA hydratase 1)
- ELP3 (elongator acetyltransferase complex subunit 3)
- EMC9 (ER membrane protein complex subunit 9)
- EMG1 (EMG1 N1-specific pseudouridine methyltransferase)
- ERI3 (ERI1 exoribonuclease family member 3)
- ERP29 (endoplasmic reticulum protein 29)
- EXOC5 (exocyst complex component 5)
- FAM131A (family with sequence similarity 131 member A)
- FZD4 (frizzled class receptor 4)
- GNB1L (G protein subunit beta 1 like)
- GPR176 (G protein-coupled receptor 176)
- GSTM2 (glutathione S-transferase mu 2)
- H2AC14 (H2A clustered histone 14)
- H2BC10 (H2B clustered histone 10)
- HELLS (helicase, lymphoid specific)
- HSPBP1 (HSPA (Hsp70) binding protein 1)
- IL7R (interleukin 7 receptor)
- IMP3 (IMP U3 small nucleolar ribonucleoprotein 3)
- INPP5E (inositol polyphosphate-5-phosphatase E)
- JRKL (JRK like)
- KIAA0894
- KIF3A (kinesin family member 3A)
- KRT34 (keratin 34)
- LINC00339 (long independently transcribed non-coding RNA 339)
- MAP3K6 (mitogen-activated protein kinase kinase kinase 6)
- MICALL2 (MICAL like 2)
- MINDY3 (MINDY lysine 48 deubiquitinase 3)
- MMP1 (matrix metallopeptidase 1)
- MRPL12 (mitochondrial ribosomal protein L12)
- NAA15 (N-alpha-acetyltransferase 15, NatA auxiliary subunit)
- NHEJ1 (non-homologous end joining factor 1)
- NIPSNAP2 (nipsnap homolog 2)
- PADI1 (peptidyl arginine deiminase 1)
- PAGR1 (PAXIP1 associated glutamate rich protein 1)
- PARL (presenilin associated rhomboid like)
- PEF1 (penta-EF-hand domain containing 1)
- PHF11 (PHD finger protein 11)
- PHGDH (phosphoglycerate dehydrogenase)
- PIH1D1 (PIH1 domain containing 1)
- PLEKHO2 (pleckstrin homology domain containing O2)
- PMPCA (peptidase, mitochondrial processing subunit alpha)
- PRRG2 (proline rich and Gla domain 2)
- PRRG4 (proline rich and Gla domain 4)
- PSMC3 (proteasome 26S subunit, ATPase 3)
- PUS7L (pseudouridine synthase 7 like)
- PWP2 (PWP2 small subunit processome component)
- PYCR3 (pyrroline-5-carboxylate reductase 3)
- RETREG3 (reticulophagy regulator family member 3)
- RHBDF1 (rhomboid 5 homolog 1)
- RIDA (reactive intermediate imine deaminase A)
- RNF141 (ring finger protein 141)
- SCAMP5 (secretory carrier membrane protein 5)
- SDHA (succinate dehydrogenase complex flavoprotein subunit A)
- SIGLEC15 (sialic acid binding Ig like lectin 15)
- SIPA1 (signal-induced proliferation-associated 1)
- SLC12A8 (solute carrier family 12 member 8)
- SLC25A23 (solute carrier family 25 member 23)
- SLC30A1 (solute carrier family 30 member 1)
- SLC35E3 (solute carrier family 35 member E3)
- SNX17 (sorting nexin 17)
- ST3GAL1 (ST3 beta-galactoside alpha-2,3-sialyltransferase 1)
- SUN2 (Sad1 and UNC84 domain containing 2)
- SURF2 (surfeit 2)
- TACC3 (transforming acidic coiled-coil containing protein 3)
- TAF4B (TATA-box binding protein associated factor 4b)
- TIMM22 (translocase of inner mitochondrial membrane 22)
- TM7SF2 (transmembrane 7 superfamily member 2)
- TMEM242 (transmembrane protein 242)
- TMEM74B (transmembrane protein 74B)
- TNNT1 (troponin T1, slow skeletal type)
- TOMM22 (translocase of outer mitochondrial membrane 22)
- TPCN1 (two pore segment channel 1)
- TRAIP (TRAF interacting protein)
- TRIM68 (tripartite motif containing 68)
- TSPAN1 (tetraspanin 1)
- TSPAN32 (tetraspanin 32)
- VPS28 (VPS28 subunit of ESCRT-I)
- ZMAT3 (zinc finger matrin-type 3)
- ZNF32 (zinc finger protein 32)
- ZWILCH (zwilch kinetochore protein)
